Organism: Homo sapiens
Source: Harmonizome dataset Tahoe Therapeutics Tahoe 100M Perturbation Atlas
Set type: drug perturbation
Association: gene-drug perturbation associations by differential expression of gene following drug perturbation
Measurement: gene expression by RNA-seq

Increased expression (100):
FTH1 NAMPT DCBLD2 ELL2 GAPDH HIF1A PHLDB2 MT2A NDRG1 FLNB IL1RAP UGCG RB1CC1 KLF6 LOC112694756 DUSP5 FNDC3B MARCKS SDC4 OSMR CDCP1 HLA-A ARRDC3 RNF24 STAT3
CTNNB1 NAV2 POLR2A MT1X SMAD3 STC1 KLF7 PTBP3 ZNRF1 MKI67 RASA2 EIF1 BASP1 LRRFIP1 ATP2B4 ATP2B1 TGM2 IFI6 CTSA MSN PPARD AVL9 TMEM41B ESYT2 PLPP3
RBCK1 JMJD1C PRKCSH AMN1 PLPP6 VEGFA FAM219A SH3BP4 FOSL1 PFKFB3 ZC3HAV1 RUNX1 CASP4 DAB2 FAM3C DIAPH3 TAPBP NOTCH2 SLCO4A1 ELL CSNK1D SPSB1 AGRN MINDY2 TENT5A
PTPN1 FBXL5 NR3C1 YEATS2 KLC1 B4GALT5 BSDC1 NIBAN2 YBX3 CDKN2A C3 PRRC2A UBE2D2 DCUN1D3 NRIP1 RPS19 INSR DNTTIP1 TXNIP PPFIBP1 GALNT2 SEC22A HELZ2 CENPF ASPM

Decreased expression (100):
SOD2, FRMD4A, HSP90B1, DST, GLIS3, IQCJ-SCHIP1, VIM, IGFBP3, HSPA5, CDH13, HMGA2, KCNMA1, COL6A3, MAGI2, IMMP2L, VCAN, IER3, GBE1, FRMPD4, CALR, CANX, QKI, HSP90AB1, DIAPH2, RAI14,
ASPH, MACF1, ERO1A, INTS6, PTPRK, NAP1L1, ZFAND3, HDAC9, TPT1, TANC2, LPP, ENO1, BICC1, PAPPA, LDHA, MYH9, SFRP1, SQSTM1, TMEM132D, THBS1, TPM1, SPDYA, SPARC, TPM4, FBXL7,
SOX5, LAMP2, ATRX, P4HB, ZSWIM6, NHS, PTMA, ADAM12, AGAP1, UBE2E2, VCL, TMSB4X, AFF3, AKT3, SUPT3H, IARS1, SERPINE1, TRIO, HELZ, ZCCHC7, PGK1, ANKS1B, NPM1, WTAP, IL1RAPL1,
PHF3, EEF2, HNRNPU, ACTG1, EFNA5, POTEF, RND3, ZBTB20, ZNF292, EPB41L2, MMP12, EDIL3, SAMD3, SDK1, EGFR, AKAP12, ARFGAP3, GRIN2A, GOLGB1, FN1, MORF4L2, HNRNPA2B1, CUL4B, P4HA2, ARID1B

Gene set: Pentoxifylline_SNU-423
Pentoxifylline perturbation in SNU-423 cell line (Tahoe Therapeutics)
